CPC010 PC3 6H-dactinomycin-10.0
Homo sapiens, Enrichr library LINCS L1000 Chem Pert

Set type: genes differentially expressed after treatment with a drug or compound
Resource: https://clue.io/

Up-regulated or higher (44):
- DIMT1 (DIM1 rRNA methyltransferase and ribosome maturation factor)
- TM4SF1 (transmembrane 4 L six family member 1)
- COLEC11 (collectin subfamily member 11)
- KDM4A (lysine demethylase 4A)
- LEPR (leptin receptor)
- ATP6V1F (ATPase H+ transporting V1 subunit F)
- IER3IP1 (immediate early response 3 interacting protein 1)
- EID1 (EP300 interacting inhibitor of differentiation 1)
- OLFML2B (olfactomedin like 2B)
- KIR2DS3 (killer cell immunoglobulin like receptor, two Ig domains and short cytoplasmic tail 3)
- PATJ (PATJ crumbs cell polarity complex component)
- DCAF11 (DDB1 and CUL4 associated factor 11)
- ITGA10 (integrin subunit alpha 10)
- BCL6 (BCL6 transcription repressor)
- BABAM2 (BRISC and BRCA1 A complex member 2)
- MAPRE3 (microtubule associated protein RP/EB family member 3)
- IFNW1 (interferon omega 1)
- BMERB1 (bMERB domain containing 1)
- NR4A3 (nuclear receptor subfamily 4 group A member 3)
- NR0B2 (nuclear receptor subfamily 0 group B member 2)
- DNASE2 (deoxyribonuclease 2, lysosomal)
- RETSAT (retinol saturase)
- PHC1 (polyhomeotic homolog 1)
- MSX1 (msh homeobox 1)
- PIP4K2A (phosphatidylinositol-5-phosphate 4-kinase type 2 alpha)
- PSG3 (pregnancy specific beta-1-glycoprotein 3)
- IDH3B (isocitrate dehydrogenase (NAD(+)) 3 non-catalytic subunit beta)
- NRG1 (neuregulin 1)
- THAP12 (THAP domain containing 12)
- INF2 (inverted formin 2)
- TGFB2 (transforming growth factor beta 2)
- NR3C1 (nuclear receptor subfamily 3 group C member 1)
- NOTCH2 (notch receptor 2)
- NR0B1 (nuclear receptor subfamily 0 group B member 1)
- DOCK6 (dedicator of cytokinesis 6)
- PTMA (prothymosin alpha)
- CD3E (CD3 epsilon subunit of T-cell receptor complex)
- CDV3 (CDV3 homolog)
- NOX1 (NADPH oxidase 1)
- NOS2 (nitric oxide synthase 2)
- DTX2 (deltex E3 ubiquitin ligase 2)
- RRN3 (RNA polymerase I transcription factor RRN3)
- HSPA1L (heat shock protein family A (Hsp70) member 1 like)
- ZNF512B (zinc finger protein 512B)

Down-regulated or lower (89):
BTG3 CAT CA12 KLHL21 AGRP ADAM11 CEP131 DNAI2 SMNDC1 PTPN6 BHLHE40 MTERF3 GYS1 ABCA5 TMCO1 MAP2K5 MVB12B KAT6A CTRL SH3BP5 HOXD10 HDAC6 HIKESHI AMACR CYP27B1
ACSBG1 APEH NNT COPS7A ELAC1 DAXX FLAD1 EML3 AMDHD2 EPHA3 CYLD HCN2 FAM149B1 CACNB1 EEF1D HDGFL3 CA4 JPT2 FXYD5 ABCA6 CDC40 DNALI1 DNM1 ASMT DNMT3L
JMJD6 STAT5B COL10A1 SLC25A14 CCN2 G3BP1 SKIC2 KHDC4 RHOV BNIP3L CD59 DOC2B CD84 AQP1 AURKA HCFC2 SOX11 CALU CALM1 CTF1 GOLGA2 DUS1L CCL5 ALX3 ARHGAP25
CNIH1 ABCF1 NPRL2 FAM149A CTSD LYRM1 ARID5B EHMT1 CARMIL1 ADCY10 OXA1L PAX8 HROB LPGAT1
